Set: CKAP2L
Species: Homo sapiens
Database: Harmonizome dataset CM4AI KOLF21J CRISPRi Gene Perturbation Atlas
Description: cytoskeleton associated protein 2-like. The protein encoded by this gene is thought to be a mitotic spindle protein important to neural stem or progenitor cells. Mutations in this gene have been associated with spindle organization defects, including mitotic spindle defects, lagging chromosomes, and chromatin bridges. There is evidence that mutations in this gene are associated with Filippi syndrome, characterized by growth defects, microcephaly, intellectual disability, facial feature defects, and syndactyly. There is a pseudogene of this gene on chromosome 20. Alternative splicing results in multiple transcript variants. [provided by RefSeq, Jan 2015] (NCBI Entrez Gene Database, 150468)
Set type: gene perturbation
Association: gene-gene perturbation associations by differential expression of gene A following perturbation of gene B
Measurement: gene expression by RNA-seq

Increased expression (350):
CALR3, FAM194C, TMOD1, IL21R, SCN3B, PLCXD1, CDH15, C2CD4C, LMO2, FXYD2, ATP12A, FIMP1, GGACT, SPTLC3, ITGA11, RAB36, OSTN, AZU1, SFI1, TSPAN16, RAMP1, TNS1-AS1, MMP28, ELF4, DES,
HHAT, NACA2, CFAP77, CARMIL3, ACSM1, ZNF99, RTP1, TMIGD3, FPR3, ART3, ETAA1, CYP3A5, HIBCH, WEE1, KDM5B, GPX8, RASL10A, DHDH, PER1, TNFRSF6B, NLRP10, C2orf80, TRIM17, HPGD, MAGEA4,
PTGER4, MUC1, GUCY2D, ZFP57, CABP4, SHISA7, ARPC1A, NYAP1, SLC5A7, MEIKIN, NPAP1, CBY3, OR6A2, SERPINF2, SPNS2, CHRND, NPPC, SCN2A, CXXC1, MILR1, DPPA5, ZNF467, CSTL1, CSMD3, GFAP,
HCRTR2, CEP295NL, MANSC4, LYNX1, SIGLEC9, FNDC7, RSPO1, ADAD2, MID2, UFC1, MARCKSL1, SLC5A11, SLC4A9, ERN2, NCKAP1L, CYP4A11, SLC25A43, KATNA1, LUC7L3, PROB1, OR2AG1, CCL5, ROBO2, CXCL1, CORO1C,
SPMIP2, PNLIPRP1, LDB3, SPI1, SPEM1, DUSP8, PROC, TMEM40, ASB9, XKR3, IMPG1, NGEF, BHLHE41, ABHD14B, ABO, PILRB, CSAG3, CLDN15, ALDOB, STRIT1, LIPT2-AS1, SYT15B, H2BC12L, PVALEF, IQCN,
H2AC1, KASH5, SPACA9, MYL11, PLAAT4, SMIM38, MYORG, ODAD1, GPAT3, NECTIN4, MROH5, WDR93, MYO18B, DPF2, FAM3D, TBX20, ARHGDIB, SLC22A14, GUCA1A, MAP3K6, NHP2, COL19A1, NTRK2, SRL, HLF,
HRH4, ABCC9, CD7, KIRREL2, SPDYE6, NKX3-1, BEST1, PNPLA1, RBM44, ULBP1, GOLGA6L4, ARGLU1, RAB11FIP5, CCR6, TLE6, PTPRQ, SVEP1, GDA, PCDHA3, FOXD4, ZNF436, IZUMO1, IL11RA, EBF3, KLF5,
WDR46, SLC52A1, SERINC2, C11orf16, KCNF1, HKDC1, SLC6A12, SNX31, EMP1, CAGE1, C2CD4B, PCDHGA8, RASGRP4, RASGRP3, ALOXE3, KLF4, KLF2, GFI1B, MYF6, ARHGAP20, SUPT20H, CH25H, RFX4, RFPL1, AMIGO1,
HDAC1, SV2B, ULK4, THTPA, PABPC4L, RTBDN, OXSM, ZNF540, SPATA45, NANOGP8, GTF2A1L, ORM2, LDLRAD2, NAT2, LAMB4, PCSK1, PPP1R26, ZBTB7C, UNC5A, CCDC70, TTC22, TTC29, DRC7, MTCH1, SLC17A7,
CCDC170, LY6G6C, RIBC1, CDH22, MLIP, ASTL, CFAP47, UTS2R, SPEF1, ANKRD53, MORN5, HTR1B, SIGLEC11, SIGLEC10, PRPH2, WDR91, HIGD2B, PGR, IFI35, TMPPE, CHST5, RHOJ, CLCNKB, ACRBP, MAPK8IP2,
PRAP1, SULT1C3, TRPM2, FGF9, CAMK1G, PM20D1, LAMP5, LRRC74A, ACTB, LANCL3, LPO, NLRP5, ALDH1A1, PSD2, TRHR, LKAAEAR1, ASMTL, SLC10A6, ZC3H11B, PCDHGA12, ICAM1, C5orf46, NLRP2, NLRP3, NMUR1,
MYL7, C22orf15, MYO16, ZMYND12, CRYGB, TAS2R19, SP100, ELN, GNG8, GBA3, MRO, SIGMAR1, PMP2, FBXO39, DUSP26, SHOX, AK8, AP1S3, PITX2, ATP1A3, TXNL4A, CARD9, AOC3, TSHZ1, DRG1,
SF1, SLC25A6, FRMD6, NIBAN2, PPFIA1, PROSER2, SPCS2, KPNA4, FAAP100, ZCCHC10, MBOAT7, TECPR1, E2F6, BZW1, CALR, SF3A2, AAGAB, KIF5C, SREK1IP1, HNRNPU, SLC23A2, PRNP, MMUT, HSPBP1, DBNL,
TP53BP2, CLPTM1L, ST3GAL1, MYG1, FTO, CDK4, NCAPH2, TXNDC11, AGMAT, MDP1, MYL12B, NDUFS3, THRB, TRDN, MORC4, CHM, PPP4R1, MRRF, LASP1, SKA2, GOT2, PDE6D, C1orf54, COMMD6, TIAM1

Decreased expression (175):
SHISAL1, ORC2, MAPK3, KCNN3, SPDYE16, MSH4, TMEM9, WNT5B, ZNF550, GABRB2, GPR3, RAB37, PCNX4, CILP2, CD37, AMPD2, PLEKHA2, DGKQ, BCL6B, DNAH17, TVP23C, TJP3, GLI2, ARHGEF6, DCTN3,
ANKRD46, ARHGAP30, AIFM3, KBTBD6, HRC, VDR, CCDC60, SLC16A9, PLXNA4, PRSS35, TTC3, SIRT4, UQCRHL, NCCRP1, POC5, ATP8B3, CAT, EFNA1, SERPINE3, SIN3A, ZIC1, IAPP, OAF, MGLL, C21orf91,
PIRT, COMMD3, CEACAM1, PUS10, ALDOA, C1orf202, COL6A6, PCDHB9, LRRC8D, RNF212, SOX6, CRTC2, ENPP4, ZNF287, MLH3, TANC2, CCDC81, IRF9, ABITRAM, TMEM221, GOLGA8A, CDYL, LIMCH1, ZNF276, ETNPPL,
GLRX2, MIA3, ZNF385C, FZD6, C19orf84, ZNF599, TRIM39, GRID2IP, INSL3, FECH, PLCD3, OSTM1, PROS1, CHST15, GADD45B, CCKBR, KCNJ11, SH3YL1, RBP2, KHK, DNAH7, MMP26, IGSF8, ECT2L, CTNND2,
SEPTIN10, PTPN14, SLCO5A1, BIN3, PCMTD2, PCOLCE, ST14, ZNF329, TMEM45A, POP4, SEMA6B, CACNA1G, HEMK1, MAT1A, F13A1, LBHD1, TM6SF1, SLC29A2, PYGO1, RASSF9, CFAP90, MED30, ODAD4, IPCEF1, C1R,
EEF1AKMT3, IKBKE, SYT3, TMEM187, HELZ2, ANO9, TTLL11, REX1BD, NINJ2, UGP2, MIPOL1, CCDC169, WIPF1, PPP5C, EPB41L2, UHMK1, CAPN5, SLC37A4, TBXAS1, QSOX2, CUEDC1, DNMT1, GPR137, KCNAB2, HAVCR2,
DOCK7, SUCLG2, RBMX2, KANK1, SYDE2, VAMP8, TRAPPC4, TUBGCP4, SPECC1, S100PBP, SESN2, PEX10, WRAP73, MAP4K3, TMC4, SSBP2, LRP2, CAMK2N2, VIPR1, RAD17, ZFTRAF1, ZNG1F, TMEM42, TNFRSF12A, TRAK1
